Organism: Homo sapiens
Source: Harmonizome dataset CM4AI KOLF21J CRISPRi Gene Perturbation Atlas
Set type: gene perturbation
Association: gene-gene perturbation associations by differential expression of gene A following perturbation of gene B
Measurement: gene expression by RNA-seq

Increased expression (247):
PHF24, NLRC3, CD33, MYLK2, RFPL2, ZNF703, LAMP3, BRINP3, ANGPTL6, CAPN14, FOXN4, VWC2L, MAP3K7CL, UFSP1, ABCA4, CD180, LOC105378220, DPRX, HPCA, PTH2, ATOH1, GPRC6A, DHRS9, RIMBP2, TM4SF1,
PAX6, TM4SF4, SKOR2, UGT1A8, RAX, GPR55, SERPINA11, SERPINA12, SLC46A2, TNFRSF6B, EPS8L3, UGT1A1, ARHGAP36, CEP295NL, MAGED4, CCDC38, ZC3H11C, DRGX, S100A1, CPLX3, S100A5, NPIPA2, C2orf78, DLX4, SLC28A3,
DIRAS3, GIMAP4, ARSF, AVPR2, CA7, BHLHE40, C3orf22, GNAT3, RGPD3, NWD2, IYD, NOTCH2NLB, ST6GALNAC1, PNLIPRP1, BNC1, SPI1, HTRA4, DUSP9, CIMIP2B, BDKRB1, WNT16, GRAP, MCHR1, YIPF7, ZAR1,
LOC124902436, EZHIP, CABCOCO1, SPACA9, GPRASP3, MATCAP2, ANGPTL8, VSIR, STING1, HAO2, ZNF441, RTL1, CLDN5, PTPRC, LIPC, RS1, LOC390937, SLC22A10, GPR6, TPBGL, GJA5, HLX, MAG, NPIPB9, TLR7,
GATA4, PRDM7, WNT9B, FRK, OR2D3, ALG10B, SPDYC, KCNT1, C1QTNF8, SLC9A4, NYAP2, KCNN4, NOX1, AQP8, KLK7, UBQLNL, C20orf173, SUPT20HL1, MRLN, KLK3, GAL3ST2, UTS2R, PYHIN1, PTPN22, TNR,
ITGB7, ACSBG2, OR1B1, TAGAP, CYP2A6, C2orf66, IFITM5, SHISA8, URAD, RANBP3L, POU2AF1, PDZRN4, ZNF142, IL36R, EGR2, CBX8, CD244, C16orf78, SPATA7, DVL2, WFDC9, EPGN, TTC16, CALML6, SLC38A3,
ITGA8, OPALIN, TTC36, ANGPTL5, WFDC6, RP1, CNGB1, NLRP8, ICAM5, PSD4, NPR3, MB, SPDEF, CYP4B1, GOLGA8T, FAM81B, PDK4, SLC10A5, LAMB4, GJB6, FES, CIB4, CLCNKA, THEM5, ESPNL,
KCNA2, C10orf90, CYTH4, SLC7A4, PSMA8, SUN3, CYP4Z1, ELN, SPEF2, RIPK1, SSC5D, TLCD2, COL6A6, H4C2, LGALS8, ZNF500, WDR37, CRMP1, ERCC6L, SLC6A2, FBXL22, GINS4, ZNF772, ZNF160, POLR3A,
CNOT4, ATXN1, FIG4, F8, BORCS6, UGGT1, KLF9, CSPP1, PML, RIN3, SELENOP, SHROOM2, DNAJC18, CPZ, SEC62, ANAPC1, SLC1A1, DUS4L, PTK2, POLM, RYK, DIS3L, IRGQ, OSBPL2, RAC2,
CMIP, KPNA7, TSHR, ZBTB14, APOB, TMEM272, STX19, SMC1B, KMT2E, PTDSS1, SFI1, ST3GAL2, CYBC1, SECISBP2L, GCLC, ACP2, ELK1, LRRIQ1, AQR, CD74, NDOR1, ESRRG

Decreased expression (110):
- CREG2 (cellular repressor of E1A stimulated genes 2)
- LYG1 (lysozyme g1)
- IGSF23 (immunoglobulin superfamily member 23)
- ALX3 (ALX homeobox 3)
- A4GALT (alpha 1,4-galactosyltransferase (P1PK blood group))
- MYLK4 (myosin light chain kinase family member 4)
- CCDC170 (coiled-coil domain containing 170)
- CELF4 (CUGBP Elav-like family member 4)
- GCOM1 (GCOM1, MYZAP-POLR2M combined locus)
- IDO2 (indoleamine 2,3-dioxygenase 2)
- MAN2A2 (mannosidase alpha class 2A member 2)
- KYNU (kynureninase)
- NIM1K (NIM1 serine/threonine protein kinase)
- FPR3 (formyl peptide receptor 3)
- HRH4 (histamine receptor H4)
- TRPV6 (transient receptor potential cation channel subfamily V member 6)
- OR13A1 (olfactory receptor family 13 subfamily A member 1)
- TSKS (testis specific serine kinase substrate)
- MUC1 (mucin 1, cell surface associated)
- TOR4A (torsin family 4 member A)
- RUNX3 (RUNX family transcription factor 3)
- DRC5 (dynein regulatory complex subunit 5)
- CFAP144 (cilia and flagella associated protein 144)
- C17orf113 (chromosome 17 open reading frame 113)
- PCDH20 (protocadherin 20)
- H2AC11 (H2A clustered histone 11)
- UBE2L5 (ubiquitin conjugating enzyme E2 L5)
- CLDN14 (claudin 14)
- ADGRD1 (adhesion G protein-coupled receptor D1)
- BMP8B (bone morphogenetic protein 8b)
- PLN (phospholamban)
- SCT (secretin)
- FAM209A (family with sequence similarity 209 member A)
- ZAN (zonadhesin)
- EMILIN2 (elastin microfibril interfacer 2)
- CKB (creatine kinase B)
- SRSF7 (serine and arginine rich splicing factor 7)
- KTI12 (KTI12 chromatin associated homolog)
- CILP2 (cartilage intermediate layer protein 2)
- UQCRC1 (ubiquinol-cytochrome c reductase core protein 1)
- ATP5PB (ATP synthase peripheral stalk-membrane subunit b)
- H3C2 (H3 clustered histone 2)
- ARHGAP18 (Rho GTPase activating protein 18)
- STAP2 (signal transducing adaptor family member 2)
- CDK2 (cyclin dependent kinase 2)
- ZNF345 (zinc finger protein 345)
- SOX10 (SRY-box transcription factor 10)
- SMPDL3A (sphingomyelin phosphodiesterase acid like 3A)
- DHX57 (DExH-box helicase 57)
- STAG3 (STAG3 cohesin complex component)
- PSPH (phosphoserine phosphatase)
- COL13A1 (collagen type XIII alpha 1 chain)
- WNT5A (Wnt family member 5A)
- OVOL1 (ovo like transcriptional repressor 1)
- PIF1 (PIF1 5'-to-3' DNA helicase)
- SAFB (scaffold attachment factor B)
- RAP1A (RAP1A, member of RAS oncogene family)
- KPNA2 (karyopherin subunit alpha 2)
- FAM32A (family with sequence similarity 32 member A)
- FCHSD2 (FCH and double SH3 domains 2)
- CCDC51 (coiled-coil domain containing 51)
- SLC6A11 (solute carrier family 6 member 11)
- ZNF488 (zinc finger protein 488)
- CHD2 (chromodomain helicase DNA binding protein 2)
- LONRF1 (LON peptidase N-terminal domain and ring finger 1)
- SPATA1 (spermatogenesis associated 1)
- RBMS2 (RNA binding motif single stranded interacting protein 2)
- CDT1 (chromatin licensing and DNA replication factor 1)
- METTL2A (methyltransferase 2A, tRNA N3-cytidine)
- RPL7 (ribosomal protein L7)
- DNAJC28 (DnaJ heat shock protein family (Hsp40) member C28)
- SYT15B (synaptotagmin 15B)
- SMYD2 (SET and MYND domain containing 2)
- PSMB2 (proteasome 20S subunit beta 2)
- GABBR2 (gamma-aminobutyric acid type B receptor subunit 2)
- CALY (calcyon neuron specific vesicular protein)
- ADRA2B (adrenoceptor alpha 2B)
- IRF8 (interferon regulatory factor 8)
- ZBTB8B (zinc finger and BTB domain containing 8B)
- REPS2 (RALBP1 associated Eps domain containing 2)
- RPP40 (ribonuclease P/MRP subunit p40)
- SUMO2 (small ubiquitin like modifier 2)
- FAM50B (family with sequence similarity 50 member B)
- COA3 (cytochrome c oxidase assembly factor 3)
- KLHL32 (kelch like family member 32)
- FERRY3 (FERRY endosomal RAB5 effector complex subunit 3)
- CPNE7 (copine 7)
- E2F2 (E2F transcription factor 2)
- TIGAR (TP53 induced glycolysis regulatory phosphatase)
- SPRED1 (sprouty related EVH1 domain containing 1)
- TMEM268 (transmembrane protein 268)
- GNAI3 (G protein subunit alpha i3)
- QRFPR (pyroglutamylated RFamide peptide receptor)
- MED31 (mediator complex subunit 31)
- DDX51 (DEAD-box helicase 51)
- ACTN3 (actinin alpha 3)
- SARNP (SAP domain containing ribonucleoprotein)
- NTHL1 (nth like DNA glycosylase 1)
- C19orf12 (chromosome 19 open reading frame 12)
- ARSD (arylsulfatase D)
- PIK3CB (phosphatidylinositol-4,5-bisphosphate 3-kinase catalytic subunit beta)
- ENTR1 (endosome associated trafficking regulator 1)
- MKI67 (marker of proliferation Ki-67)
- ADAMTS10 (ADAM metallopeptidase with thrombospondin type 1 motif 10)
- GTF2A2 (general transcription factor IIA subunit 2)
- CLTA (clathrin light chain A)
- MTF1 (metal regulatory transcription factor 1)
- DCTPP1 (dCTP pyrophosphatase 1)
- CEP97 (centrosomal protein 97)
- HGS (hepatocyte growth factor-regulated tyrosine kinase substrate)

Gene list: E2F5
E2F transcription factor 5, p130-binding. The protein encoded by this gene is a member of the E2F family of transcription factors. The E2F family plays a crucial role in the control of cell cycle and action of tumor suppressor proteins and is also a target of the transforming proteins of small DNA tumor viruses. The E2F proteins contain several evolutionarily conserved domains that are present in most members of the family. These domains include a DNA binding domain, a dimerization domain which determines interaction with the differentiation regulated transcription factor proteins (DP), a transactivation domain enriched in acidic amino acids, and a tumor suppressor protein association domain which is embedded within the transactivation domain. This protein is differentially phosphorylated and is expressed in a wide variety of human tissues. It has higher identity to E2F4 than to other family members. Both this protein and E2F4 interact with tumor suppressor proteins p130 and p107, but not with pRB. Alternative splicing results in multiple variants encoding different isoforms. [provided by RefSeq, Jul 2008] (NCBI Entrez Gene Database, 1875)
